Kdm6a KO mouse GSE35415 sample 1454
Mus musculus, Enrichr library Gene Perturbations from GEO

Study: GSE35415
Set type: genes differentially expressed after knockdown, knockout, mutation or overexpression of the named gene
Resource: http://www.ncbi.nlm.nih.gov/geo/

Up-regulated or higher (293):
Fbxo15 Cuta Fam25a Slc27a2 Gm9790 Ube2t Klf2 Tecr Ndufb5 Paics Pcsk1n Idh3g Rpl39 Rps13 Cox4i1 Rida H19 Fh1 Pcbp1 Sdhb Jade1 Stmn1 Blvrb Tdh Dhx16
Bmp4 Eef1b2 Arln Dtymk Gtsf1l LOC100504949 Parp1 Fabp3 Mtf2 Fbxo22 Triml1 Cat Tnip1 Pltp Rps24 Sqstm1 Rps9 Rpl11 Cks2 Gpx2 Hmces Mdh1 Ctbp2 Gli1 Spc24
Ech1 Ezh2 Trappc2b Ywhae Iqschfp D7Ertd143e Atp5pd Abcc4 Manba Klhl13 Pgrmc1 Snrpe Gm19579 Sox2 Khdc3 Arl3 Calml4 Cox6b2 Eif1 Rab3a Lamtor5 Tfpi Hspb1 Trh Zfp42
Rps27a Mt2 Rhox5 2610318N02Rik Metrn Tex19.1 Nudc Rps20 Tfcp2l1 Rpl14 Csrp2 Bex4 Rps19 Gmnn Scpep1 Zfp532 Prdx1 Nid2 Tomm20 Zfp982 Tuba4a Bex2 Gm3150 Commd1 Nfu1
Neurod1 Sem1 Xbp1 Notum Psenen Mki67 Cyct Atp5mf Chmp2a Gjb3 Enpp3 Gja1 Ndufa12 Ccnb2 Qdpr Aco2 Sdhc Ifitm2 Carnmt1 Ndufb4c Morf4l2 Gfpt2 Tns3 Atp5f1b Ifitm1
Rps15a GM19420 LOC100503721 Rpa3 Atp6v0c Gm4076 Sarnp Ifi30 Lsm7 Bnip3 Mybl2 Tet1 Nme7 Tomm6 Higd2a Gsta4 Scarb2 Rabac1 Sephs2 Gm8615 Ndufc1 Aldh9a1 Cetn3 Ubald2 Gm6788
Cisd3 Morc1 Snhg6 Mest Neat1 Taldo1 Lamp1 Apex1 Trap1a Gbx2 Ube2c Atp5pb Cyb5a Gstp1 4921524J17Rik Spink1 Snrpf Ndufa6 Pcolce Mok Iscu Dppa5a Tmem126a Raet1a Nipsnap3b
Ifitm3 Cbr3 Ash2l Apoc1 Mt1 AU015836 H2ax Ppp4r1 Gm12191 Nr0b1 Rpl22l1 Socs3 Cxxc5 Rps4x Ndufs6 Cd9 H2az2 Cdc5l Macroh2a1 Vapa Fblim1 Fkbp3 Tubb2b Prpf8 Uqcrb
Tsc22d1 Aard Hat1 Mettl5 Sgk1 Ntn1 Rmnd5b Uqcrc2 Nanog Etfb Sh3bgrl3 Rpl21 Esrrb Rpl37rt Smc4 Ptch1 Dppa3 Hibadh Chchd10 Sod2 Ooep Zic3 Txn1 Rpl13a Serpinb6c
Emc2 Gm8203 Klf4 Gpx4 Pdk1 Tmem160 Ap1m1 Lsm5 Mras Renbp Btg1 Cds2 Hspa8 Rnaset2a Slc38a4 2310043M15Rik Ckb Bex1 Krt42 Atp5pf Fgfbp1 Psmc4 Phf11d Gstm2 Glul
Mtif2 Myl12b Ndufb10 Zfp979 LOC630855 F630007L15Rik Enah Fam3c Gm11847 Nxn Kank2 Dbi Cdyl Prps1 Mbtps2 Msh6 Grn Rab9 Hdac6 Dkc1 Rheb Mreg Cox5a Tmem256 Pdgfc
Mymx Tsen34 Ndufa1 Uri1 Sap30 AU018091 GM19558 Hnrnpa2b1 Rps27rt Cpsf4l Ndufv3 Fth1 Spp1 Fkbp8 BC094435 Apoe Psmb4 Ptgr1

Down-regulated or lower (307):
1810009A15Rik 2010204K13Rik Abracl Acta1 Acta2 Actb Actn1 Ahcy Ahnak Aimp2 Ajuba Amd1 Anxa1 Anxa2 Anxa3 Anxa5 Apela Arhgdia Arl4c Arpc1b Arpc4 Asns Atp11b Atp5mk B2m
Basp1 Bex3 Bms1 Bscl2 Bsg Bst2 Bud31 C1qbp Ca2 Ca4 Cald1 Capn2 Carm1 Cbfb Ccn1 Cct8 Cd24a Cd99 Cdc34 Cdk2ap1 Cdkn1a Cdkn1c Cks1b Cldn6 Cldn7
Clic1 Clu Cnn1 Cnn2 Col4a1 Cox6b1 Crip1 Crip2 Csrp1 Cstb Cth Ctsd Cul4b Ddit4 Ddx3x Dnajc8 Dnmt3a Dnmt3b Dnmt3l Dppa2 Dpysl2 Dusp14 Dusp9 Eef1a1 Eif3d
Eif3k Eif6 Elof1 Eno3 Erdr1x Erh Exosc7 F2r Fabp5 Fat1 Fau Fcf1 Fmnl2 Fndc3c1 Folr1 Foxh1 Fscn1 Fstl1 G3bp2 Gabarapl2 Glud1 Gm10268 Gm10335 Gm10709 Gm16374
Gm3373 GM3601 Gm5526 Gm5805 Gm6402 Gm8096 Gm8225 Gm8894 Gnai2 Gng3 Gpd2 Gpx1 Guk1 Hax1 Hdgf Hmga1b Hmga2 Hmgb1 Hsd17b11 Id1 Igf2 Igf2bp1 Igfbp2 Igfbp3 Ilk
Isyna1 Itga3 Itm2c Kdm2b Krt18 Krt19 Krt8 Laptm4a Ldha Ldhb Lefty1 Lgals1 Lgals3 Lgr4 Limd2 Lin28a Lmo4 LOC100048552 LOC100503055 Lrrc59 Lsm3 Ltb Lyz1 Lyz2 Manf
Mapk3 Mdh2 Mdk Mlf2 Mrfap1 Mrpl12 Mrps18b Msn Mtch1 Mthfd2 Myadm Myh10 Myl12a Myl9 Mylpf Myrf Naa10 Ndufb8 Nefl Nherf1 Niban2 Nme2 Otx2 P4hb Pa2g4
Pabpc4 Parl Pawr Pcbp4 Pdcl3 Pdpn Perp Pfn1 Pgam1 Phf5a Phgdh Phlda1 Phlda2 Phldb2 Pim2 Pip4p2 Pitx2 Pkm Pla2g1b Plac8 Plaur Plcg2 Plin2 Plp2 Polr2l
Polr2m Pomp Pou3f1 Ppa1 Ppia Ppid Ppil1 Ppp1r18 Ppp4c Prom1 Prtg Psat1 Psmc5 Psmd14 Psmd8 Psme1 Psme2 Ptma Ptp4a2 Pxdn Pmp22 Pycr2 Ranbp1 Rap1b Rbms1
Rbpms2 Reep5 Rhob Rnf149 Rpl10 Rpl12 Rpl13 Rpl18a Rpl23 Rpl26 Rpl27a Rpl28 Rpl36a Rpl4 Rpl41 Rpl7a Rpl8 Rplp0 Rplp2 Rps14 Rps18-ps6 Rps2 Rps23 Rps26 Rps27l
Rps6-ps4 Rras2 Rrp1 Rsl1d1 S100a10 S100a11 Sars1 Selenok Selenow Senp3 Septin11 Serp1 Serpine1 Serpinh1 Sfn Sinhcaf Slc2a3 Slc3a2 Slc7a3 Slc7a5 Snap47 Snrpn Sparc Sptan1 Ssr2
Stmn2 Sumo2 Supt4b Tagln Tax1bp3 Tceal8 Tcfl5 Tcl1b3 Tcp1 Timm17a Timm23 Tjp1 Tmed9 Tmem88 Tnfrsf12a Tpi1 Tpm1 Tpm2 Tpm3 Tpm4 Tuba1a Tubb6 Ube2e1 Ube2v1 Uba52
Upp1 Vim Wdr74 Wfdc2 Ybx3 Zdbf2 Zfp600
